# ZWILCH

Organism: Homo sapiens
Source: Harmonizome dataset CM4AI KOLF21J CRISPRi Gene Perturbation Atlas
Set type: gene perturbation
Association: gene-gene perturbation associations by differential expression of gene A following perturbation of gene B
Measurement: gene expression by RNA-seq

zwilch kinetochore protein.  (NCBI Entrez Gene Database, 55055)

Increased expression (305):
ZC3HAV1L, S1PR5, C3orf18, CDC42BPG, KLF9, SDF2L1, VSTM2L, NPHS1, CCR10, CPA6, HYAL1, SACK1G, APBB3, ENKD1, PCDH19, NRIP2, ZFYVE19, BAIAP2L1, FTCD, EXD1, LCN10, ZSCAN20, ZSCAN1, MAMSTR, H2AC4,
PARP10, TMC3, TRIM47, CHRNB1, SERPINF2, FNDC10, ERCC2, XKR9, HPCAL4, PIGC, IKBKE, SYCP1, FAM153A, JUNB, GIP, ENPP6, ZMAT2, ZNF17, NAPSA, ZNF747, PARP3, ZNF501, ADAMTS4, ZNF584, CRTC2,
EIF2B2, NCMAP, TRIM17, FABP4, TNFSF12, VAMP5, ARSA, SERF1B, PCGF1, H2BC10, ADGB, CA3, SENP8, PTGER3, FOXB1, CRX, MCOLN3, FNDC7, HNRNPA1L2, MAGEA4, GFRA3, NDST3, NOXO1, ACVR1C, IPCEF1,
ERN2, TBX15, ZNF816, DRICH1, PROB1, CDKN2D, SLC22A13, ARHGAP30, C16orf86, C1orf216, AKAP19, NAA80, TTLL13, GPAT3, ZNF70, BGN, ZNF524, SEMA4F, DUSP1, BCAN, SPRR2F, SLC2A2, NEURL4, TRIM38, NBPF10,
CATSPERB, TRMO, TEPSIN, CFAP144, SLC67A1, SHLD3, MINDY4B, NPIPB2, TEX46, CCNP, ITPRID1, ERFE, MARCHF9, CFAP418, HJV, PLPPR4, H2BC12, CRYZL2P-SEC16B, UXS1, DOK7, LECT2, FAS, PRRT1, MC1R, ZNF25,
HSPB6, NR1I2, GOLGA6L4, IL31RA, ACMSD, ARL5C, MAP1LC3A, PTPRN, WSCD2, PCDHA1, FAM186A, ADGRB2, TSPAN8, NGEF, REP15, FASTKD5, ABO, BAALC, HSPA12B, CSF1, PTK2B, HAL, RBM44, KTI12, CACNG2,
PSME3, PIWIL4, ACOT6, TMEM82, PDGFRL, PEBP4, ENTPD2, PCDHGA1, PCDHGA3, APBB1IP, ANKFN1, SLC35C1, CCDC181, SORCS1, CHSY1, PCDH15, ZCCHC18, SFRP5, FBXO48, HTR1A, DCAF4, FBP2, IFIH1, CSPG4, GABRQ,
MORC3, TFAP2A, GAL3ST4, TSNAXIP1, RHPN1, F10, RAD51AP2, ADGRA2, AQP8, AQP5, KLRB1, C20orf144, NTF3, ZNF841, NYX, PBLD, KCTD19, KLHL17, KLHDC1, PLA2G2C, MEIS1, CPN1, FAM151B, PCSK4, ZBTB7B,
GDPGP1, PLA2G7, BTG2, SEL1L2, BCL2L15, ZNF497, RELT, CFAP44, MSR1, DMRTA1, MAP6, MESP2, USP35, CFAP61, MXRA5, SLC4A3, ANKRD55, LRRC7, DND1, IDI1, ERGIC1, PLK3, NMUR1, HARBI1, PRDM1,
CFAP58, NWD2, KANSL2, DNAH2, IL23A, GRM2, ALDH1A2, ZC2HC1C, CD38, ZNF619, ZBTB26, ITIH6, STK31, SHD, LRRIQ1, COL15A1, TMEM200C, MMP25, DIO2, PLK5, GRIN2C, MPZ, MYO16, DENND6B, GYS2,
PLXNA2, IL17D, DNAH5, ABCA13, NUTM2A, SLCO1C1, LY6G5C, DDX4, TSKS, CMPK2, ACTR3C, ANKRD37, C22orf23, DNAH1, ZBED1, TNS2, ESF1, COL12A1, PPP1R3G, IGFBPL1, RPA1, ZBED5, STK32A, AP2A1, PRRG4,
TCTN1, PGCKA1, PHOSPHO2-KLHL23, ETFA, PAXIP1, ADI1, EXOC6, GALNT12, PERP, PRP4K, RPL35, DGKB, ZNF623, SLC30A6, ATXN2, NAT10, OSBP2, CTSB, SLC16A1, RAB2B, TUG1, GAB2, DPYD, AHI1, MYO10,
HEATR1, PTOV1, RNASEH2C, PTPDC1, SDHAF2

Decreased expression (159):
KIAA1549L, DNAJC14, SERAC1, SPRYD4, NSDHL, CCDC167, ADCY9, ZDHHC18, SBF1, HIC2, GGA1, ARHGEF35, CNN1, CCSAP, ZNF44, HINFP, APCDD1L, JMJD8, IFI30, SGPP1, OPTN, TAB3, SH3PXD2A, THBS3, YIF1B,
ACTR8, NOC4L, ERMARD, DNAH3, TPP1, DERL3, SPTSSB, SLC9A6, TATDN2, GK, TWIST2, SETD7, BIVM, EHHADH, GDF5, B3GALT4, SCN4A, ZBTB48, CCNB2, NPIPB6, SPSB2, BTN3A3, ZNF18, ENPP5, BTN3A1,
C17orf67, ZNF688, NME9, PTPRS, ARID3A, SRXN1, GGT1, FBXO24, DDX60L, DET1, ALS2, LDHD, CHD3, RAD9A, RIMOC1, REXO5, ACAP3, ZNF71, ENTPD5, PROSER2, KDM8, SIGIRR, GCH1, OTUD7A, H3C11,
KLK8, COBLL1, NKAIN4, ATP7A, SLC35F1, RIBC2, RGS2, CTSD, TNS1-AS1, AGAP1, OPA1, FDXACB1, POMGNT2, PRIMA1, ME3, LYSMD4, STX18, GLP1R, GOLGA6L10, TMEM154, HLA-F, SLC27A2, SEMA7A, SMG9, YAF2,
BAZ1B, APP, ZNF836, ARHGAP4, CNPY4, AKNA, ERI2, PRRX2, DCHS1, VWA1, GPRIN1, ANKRA2, FNDC4, MPZL3, LOC728743, PTCHD4, VPS37C, ARMC2, CDCA7, ATG14, ZFPM1, GAB1, ZNF521, PELI1, ACACA,
B3GNT2, C6orf136, ATRIP, ESPN, PTPN3, MAN1B1, ARK2C, RHBDD2, PEDS1, NUDT2, GLI1, SORCS2, DYNLRB1, HELB, KCTD2, ALKBH7, MRPL12, NEDD4, N4BP2, ALPK3, RABEPK, CLUH, BRAT1, PRKACB, SNRK,
TWF2, DDX56, NMU, APEX1, PSMD3, CHCHD10, TRIP11, APLF, MAP3K20
